# RNASEH2C

Organism: Homo sapiens
Source: Harmonizome dataset LINCS L1000 CMAP CRISPR Knockout Consensus Signatures
Set type: gene perturbation
Association: gene-gene associations by differential expression of gene A following perturbation of gene B
Measurement: gene expression by L1000 assay

ribonuclease H2, subunit C. This gene encodes a ribonuclease H subunit that can cleave ribonucleotides from RNA:DNA duplexes. Mutations in this gene cause Aicardi-Goutieres syndrome-3, a disease that causes severe neurologic dysfunction. A pseudogene for this gene has been identified on chromosome Y, near the sex determining region Y (SRY) gene. [provided by RefSeq, Jul 2008] (NCBI Entrez Gene Database, 84153)

Increased expression (249):
LTF, USP7, NIBAN1, STEAP1, NUSAP1, IGFBP2, CSRP3, GCA, ALDH1A2, CCNA2, CPVL, FABP7, MAGEA3, CSTA, NTS, POLE2, AK4, MS4A4A, DCK, H1-0, PRKCB, CHEK2, PUF60, HMMR, F13A1,
CD2, EIF1AY, DLGAP5, GIMAP6, PRAME, DPYD, HMGB2, LMNB1, KIF20A, OIP5, RPA3, TMSB15A, GIMAP4, SELENOP, NRGN, TSPAN6, RARRES1, TMEM187, PAK1, MNDA, SIRT3, GLUL, HBB, NMU, MAL,
CETN2, ARPP19, CA2, APOBEC3B, BIRC5, MRTFB, PSRC1, IQGAP2, P2RY14, FOXG1, MAT2B, SDHAF3, FGF13, NRN1, VBP1, MAD2L1, DAZAP2, TSPYL5, TMEM38B, NSL1, SELENOT, GPR37, SNCA, TRMT5, ZBED8,
RNASEH2A, ERH, NEK2, MLF1, SKIC8, ZDHHC6, WFDC2, RNF130, TBC1D31, ANG, SLC2A4RG, MBD1, GEMIN2, CLEC4A, IFT52, F8, SLC16A1, TTK, AP1S2, MPP1, PTGER3, VSIG4, CLEC10A, GYG1, CHI3L2,
GATM, EAPP, RAD54B, PRKAR2B, SPC25, FAM171A1, ATAD2, DEPDC1, RNASE6, COMMD10, CDKN3, MAPK1, NPY, NIPSNAP2, PRIM1, HSD11B1, ANPEP, MGAM, SPARCL1, PLCB1, ITGAE, PPP3CB, PLN, MDK, DRC9,
CDK1, CLEC7A, ESD, ALG6, HAUS4, FKBP5, IMPA2, GABRP, ZDHHC4, LRRC17, SAMSN1, INSIG1, CSGALNACT1, CYC1, PLP1, ARL3, RHOA, AKAP7, LILRA2, SNRPB, TNNT1, PRKCA, TM6SF1, CFD, HPF1,
BANF1, CEP55, GPD1L, TREM1, CCK, ASNS, EVI2A, ARID4A, ANP32A, PSMB3, HMGB1, GARS1, TSPAN7, POT1, MAGEA12, SUB1, ATP5F1C, IGSF6, GPR65, GDI2, LSM2, ITGB3BP, TMEM158, ACP3, KIF15,
SLC37A4, RACGAP1, TLR1, TPX2, NIPSNAP1, PLBD1, PDP1, NME4, CDC42, EMX2, NQO1, GINS1, VRK1, GSTO1, CNOT8, ODC1, DUT, IFITM3, MRPL19, RPA2, ENC1, PSIP1, SETMAR, SPA17, OXSM,
SSX2IP, EFCAB11, UQCRC2, COCH, PEX2, LGALS13, CADPS2, DHCR7, SLC22A4, KDM5D, KIF4A, SLA, AARS1, DIRAS3, CD52, CLMN, APOBEC3G, PSMD10, CYFIP1, DCXR, ENO2, PCLO, APOO, NEIL3, SELL,
PITX3, IARS2, TFPI, ARPC5, CEP15, LAPTM5, CCR5, POP4, THYN1, PLEKHF2, PPP2R3C, ARHGAP26, TMEM14B, TADA2A, DSCC1, TPM2, SOX11, PIK3R1, AQP9, PGD, PSPH, MYBPC1, IL27RA, MAP2K6

Decreased expression (249):
IFI27, IER5, MGLL, ISG15, RND3, MX1, TUFT1, SAMD4A, DYNLL1, AMOTL2, HSPA1A, GOLGA8A, NEAT1, SIK1, CDKN1A, PLK2, PLXNB2, XIC, ECM1, MIR22HG, NOTCH2NLA, GOLGA8H, IFI6, IFIT3, CCN2,
MAP7, PEG10, GPX2, CTSD, PLEKHM1, IFIT1, DST, RGS16, LRP4, HMOX1, TAP1, MVP, EPHA2, RRAGC, HSPB8, PLXNA1, KANK1, MID1, GREM1, PXDC1, COL16A1, TENT5A, TNFRSF10B, TIMP3, MX2,
SLC75A1, RRBP1, EPS8L2, THBS2, HIP1R, AMIGO2, NAV2, ACKR3, MAST4, ZMAT3, DUSP5, ADCY9, NOTCH1, TSC22D2, LIMCH1, PKD1P1, MICAL1, IGF2R, SWAP70, KLF6, SOX4, DOCK9, EHD3, LAMC2, MYO1B,
RHBDF1, ARHGEF40, EPHB2, SNAI2, SGK1, RFTN1, AP3D1, FOSB, IRF7, PAPSS2, FTH1, TXLNA, STX3, SPINK1, CTSA, DDX21, NT5E, FILIP1L, MMP3, RBPMS, SLC2A6, DDX3X, TNFSF10, TRIM29, FHL2,
SEMA5A, COL9A2, HSPA6, LGALS3BP, PBX3, GPRC5A, CDH3, PTGER4, GADD45A, SPATA20, IGF1R, FBLN2, SCD5, TCTA, STS, RAI14, SDC1, SLC20A1, PARP12, IRS1, ZC3H12A, PERP, GAREM1, FBXW12, ACTN4,
RPS27L, ADIRF, SOWAHC, STAT1, FSCN1, ZBED2, NBPF10, DUSP7, MXRA5, DKFZP586I1420, SLC12A2, ENAH, TES, COMP, ENGASE, ZBTB20, MAPK8IP3, TUBB2B, CXCL8, LMNA, KLK10, CTNND1, KLC1, ZNF160, TTR,
AKR1C1, DAAM1, LAMA5, SMAD7, CEBPA, CEMIP, CTBP2, NEU1, WSB1, MKNK2, SERPINB5, RHOBTB3, SMAD3, LCAT, LAMB3, CARD10, L1CAM, INPP4B, KRT7, ADGRF5, INAVA, COL7A1, BHLHE41, PRRC2C, SKIC2,
TNS3, SASH1, MAP7D1, MYO6, RABEP2, AOPEP, PIEZO1, SLC30A1, IPO13, PABPC4, SQSTM1, KAZN, NPIPA1, LIMA1, NR2F6, APOL1, SLC34A2, SOD3, SPOCK1, TBX3, PELI1, LOXL2, NRCAM, PHLDA2, KRT23,
LIPG, QPRT, FNDC3B, SCGB2A1, RTN2, NXN, XAF1, USP6NL, ITGA3, TRIO, GRN, MET, ANGPTL2, EIF6, CTSL, MISP, S100A11, TXN, SERPINE1, SPRY4, CDC34, ASS1, LPCAT1, PTPN13, SCGB2A2,
ADCY1, SNRNP70, IFI44L, DPP4, INHBA, BSDC1, BMP2, OAS3, DUSP4, ABCC10, TIMM13, EFNA1, TJP2, DTX4, HSPA5, LRPAP1, NFATC3, CES3, PIM1, CLIP2, WASF3, FARP1, MICALL2, MXD4

Link: https://ncbi.nlm.nih.gov/gene/84153
